# Gene Intestinal Lack Cdk8 GSE71385 1

Organism: Mus musculus
Source: Enrichr library RNAseq Automatic GEO Signatures Mouse
Set type: genes differentially expressed between conditions of a GEO RNA-seq study

Up-regulated or higher (250):
Cdh11 Rnf128 Plac1 Creb3l2 Atp6v0a1 Eif2a P3h4 Hmgxb4 H1f2 Lrrn4 Npm1 Mbnl1 Smim1 Tubb2b Adcy1 Capza1 Krt19 Ddx56 Scel Kank1 St3gal1 Ermp1 Ube2e3 Ano6 Tpd52
Sec24b Dhcr24 Pawr Anxa1 LHFP Ssx2ip Atp1b1 Sort1 Mpp2 Daam1 Chp1 Gask1b S100a4 Cdkn3 Dnajb14 Gpm6a Slc30a1 P4hb Gxylt2 Bhlhe40 Crb2 Ahcyl1 Ptprf Stk39 Retreg1
C1galt1 Cemip2 Il18bp Fras1 Pde4dip Ppfibp1 Zmpste24 Angptl4 Depdc1a Map3k9 Smpd3 Palmd Gmps Lpcat4 Snap47 Itga3 Ahr Gbp2 Ak5 Tns3 Adgrg2 Schip1 Dbndd2 Osbpl3 Ankrd13c
Vamp3 Cxxc4 Csrp1 Wnt9a Fgf18 Esam Smyd1 Frmd4b Efnb2 Itgb8 Ezr Olfml2b Ect2 Nherf1 Hmgcr Arln S100a11 Arhgap29 Aprt Cdkl5 Nab1 Dock5 Ppp3ca Eif5a2 Kcnab1
Gins2 Fads6 Rbm28 Smtn Agap1 Got2 Tmsb4x Krt18 Upk3b Gse1 Ptprj Map2 Slc16a3 Tprg1l Hsbp1 Phf11d Tjp2 Otud7b Pcdh7 Pgrmc2 Tmem108 Eps8l2 Ogdh Myo1c Slc16a1
Arhgap19 Il5ra Ddost Ssr3 Tbc1d8b Egfr Igfbp4 Wwtr1 Rer1 Sorcs1 Dag1 Shroom2 Nceh1 B3gnt9 Grb10 Tmco4 Fxr1 Ppp2r2b Cdc42ep2 Plxna4 Hsd17b12 Edn1 Tm4sf1 Stk26 Chd1l
H2bc4 Spry3 Anxa3 Ganab Pdlim5 Fdxr Acta2 Bcap29 Gtf2b Casp1 Mbd1 Trp53bp2 Cystm1 Slit3 Tnip1 Mfap3 Kirrel1 Pcgf5 Il1rn Myrf Tmem63a Fmnl1 Mpzl2 Angptl7 Prr15l
Podxl Flrt2 Rrm2 Aldh1a1 Kcns3 Ppl Dnttip2 F11r Prelid3a Fam168a Pdgfa Abcg2 Sdc4 Vcam1 Bnc1 Got1 Exosc10 Selenok Prickle1 Upk1b Ppp1r13b Ywhaz Gata6 AI464131 Atp5pb
Rin2 Pcyt2 Mtss1 Sv2a Crip1 Eif4a-ps4 Dab2 Msto1 Capns1 Tnc Cbx4 Xtbd1 Magi3 Gas1 Gca Pdlim1 Acot7 Pacsin2 Arhgef5 Stk10 Ric1 Pou3f1 Mbp Casz1 Pcsk6
App Lsr Serp1 Cdon Tdrkh Syt11 Mid1ip1 Ern1 Mst1r Glipr1 Krt8 Itgb3 Flrt3 Amer1 Nedd9 Aplp1 Wt1 Dipk2a Hmgn5 Stard4 Wls Pals1 Ccdc86 Creg1 Plaat3

Down-regulated or lower (250):
Igfbp3, Ctps2, Itga5, Mmp19, Ugdh, Rasa3, Bcl7a, Msi2, St6galnac6, Get3, Ltbp1, Ugt1a7c, Xpot, Wipf1, Gpc1, Vangl2, Snai1, Scara3, Ext2, Boc, Slc7a2, Gdnf, Mthfd1l, Zfp36l2, Nid1,
Trim37, Col16a1, Txnrd1, Prkar2b, Cc2d1a, Sqstm1, Man2b1, Man2a2, Gsta4, Irx1, Creb3l1, Ccl7, Zfp365, Psmd5, Pfkl, Mageb16, Rtn4r, Farsa, Bach2, Col6a3, Acsl1, Pdgfc, Slc39a13, Cxcl12, Tead2,
Fbln2, Pip4k2c, Cdk18, Apbb1ip, Rgma, Dcaf15, Tnfrsf23, Ly6a, Dtx3, Col7a1, Shc2, Cdsn, Vldlr, Tafa5, Glis3, Rtkn2, Shmt2, Acp2, Arhgef10l, Gdf11, C1qtnf6, Chst1, Gbp4, Lhx6, Cd24a,
Nherf2, Angptl2, Wars1, Fam171b, Pax6, Prep, Acot2, Vash2, Svil, Zcchc24, Aldh2, Pcolce, Ms4a4d, Ncln, Fbxo32, Ints6l, Col5a1, Gsto1, Apol6, Lrrc32, Set, Sinhcaf, Syt17, Adamts2, Nes,
Nos2, Snx18, Fhod3, Epb41l2, Prl2c2, Dipk1b, Pxylp1, Ptch1, Pros1, Gbp11, Dixdc1, Man1b1, Enah, Batf2, Sorcs2, Bnip3, Plcb1, Adam19, Slc30a4, Il6ra, Ifi203, Tlk1, Deptor, Srxn1, Elk3,
Ctxnd1, Vnn1, Nabp2, Nsg1, Igf2, Mndal, Tgtp1, Ly6c1, Nrn1, Klhl23, Dnm1, Ccnd1, Irf8, Rab31, Ror2, Psmc3, Dennd2a, Jdp2, Slc9a5, Fabp5, Adgra2, Mif, Gtf2i, Dab2ip, Rgs17,
Colec12, Osmr, Smad1, Lgals3bp, Plxnd1, Plekhg4, Zfp503, Tnk2, Phf21a, Rab32, Gramd4, Gusb, Steap1, Ccdc9b, Ola1, Micall1, Loxl3, Rai14, Panx1, Epb41l3, Nsmf, Loxl1, Cfap69, Sfrp1, Washc4,
Serpine1, Hk2, Fhod1, Dgkz, Fmnl3, Lhfpl2, Abi1, Cd276, Flywch1, Dhx40, Rin1, Serpinf1, Ank, Esd, Smox, Steap2, Gpr176, Il1rl1, Rhobtb1, Lpar1, Sdc3, Dact1, Vat1, Itpr2, Cdk8,
Ackr3, Mmp3, Trmt1, Fez1, Sulf2, St6galnac4, Adgrl2, Snai2, Il4ra, Gpnmb, Als2cl, Niban2, Nkain1, Pcbp4, Podnl1, Ltbp3, Ptx3, Apln, Crat, Aldh1l2, Mbd3, Micall2, Smurf1, Mpi, Adamts14,
Acot1, Tubb3, Itpr3, Junb, Gpr137b, Mars1, Stc2, Ptgr1, Rad23a, Plpp3, Tnpo2, Kif21b, Steap3, Stom, Il18rap, Nfix, Slc25a37, Bcat1, Slc29a1, Gna11, Prkg2, P3h2, Eml1, Eef2k, Ebf1

Study: GSE71385
